# Bicalutamide_LS 180

Organism: Homo sapiens
Source: Harmonizome dataset Tahoe Therapeutics Tahoe 100M Perturbation Atlas
Set type: drug perturbation
Association: gene-drug perturbation associations by differential expression of gene following drug perturbation
Measurement: gene expression by RNA-seq

Bicalutamide perturbation in LS 180 cell line (Tahoe Therapeutics)

Increased expression (100):
- SLC12A2 (solute carrier family 12 member 2)
- EEF1A1 (eukaryotic translation elongation factor 1 alpha 1)
- DSPP (dentin sialophosphoprotein)
- NPM1 (nucleophosmin 1)
- AHNAK (AHNAK nucleoprotein)
- HSPA8 (heat shock protein family A (Hsp70) member 8)
- SPTBN1 (spectrin beta, non-erythrocytic 1)
- CEMIP (cell migration inducing hyaluronidase 1)
- VCL (vinculin)
- MYH9 (myosin heavy chain 9)
- ASPH (aspartate beta-hydroxylase)
- HSP90B1 (heat shock protein 90 beta family member 1)
- KRT18 (keratin 18)
- CENPF (centromere protein F)
- ITPRID2 (ITPR interacting domain containing 2)
- RPS6 (ribosomal protein S6)
- RPS2 (ribosomal protein S2)
- ITGA2 (integrin subunit alpha 2)
- RPL3 (ribosomal protein L3)
- VEGFA (vascular endothelial growth factor A)
- TPM3 (tropomyosin 3)
- PCK1 (phosphoenolpyruvate carboxykinase 1)
- EIF3A (eukaryotic translation initiation factor 3 subunit A)
- ITGA6 (integrin subunit alpha 6)
- HSP90AB1 (heat shock protein 90 alpha family class B member 1)
- TXNIP (thioredoxin interacting protein)
- EIF4B (eukaryotic translation initiation factor 4B)
- MACF1 (microtubule actin crosslinking factor 1)
- PTPRR (protein tyrosine phosphatase receptor type R)
- PKP2 (plakophilin 2)
- BZW1 (basic leucine zipper and W2 domains 1)
- PDIA4 (protein disulfide isomerase family A member 4)
- YBX1 (Y-box binding protein 1)
- DSG2 (desmoglein 2)
- PRSS3 (serine protease 3)
- H1-4 (H1.4 linker histone, cluster member)
- YWHAE (tyrosine 3-monooxygenase/tryptophan 5-monooxygenase activation protein epsilon)
- DNAJC5 (DnaJ heat shock protein family (Hsp40) member C5)
- SPTAN1 (spectrin alpha, non-erythrocytic 1)
- BNIP3 (BCL2 interacting protein 3)
- EHF (ETS homologous factor)
- EEF1G (eukaryotic translation elongation factor 1 gamma)
- SHB (SH2 domain containing adaptor protein B)
- CALM2 (calmodulin 2)
- PPP1R15A (protein phosphatase 1 regulatory subunit 15A)
- HNRNPU (heterogeneous nuclear ribonucleoprotein U)
- HNRNPA2B1 (heterogeneous nuclear ribonucleoprotein A2/B1)
- LAMC2 (laminin subunit gamma 2)
- NOSTRIN (nitric oxide synthase trafficking)
- HADHA (hydroxyacyl-CoA dehydrogenase trifunctional multienzyme complex subunit alpha)
- ROCK2 (Rho associated coiled-coil containing protein kinase 2)
- NAB1 (NGFI-A binding protein 1)
- RAB10 (RAB10, member RAS oncogene family)
- PDZD8 (PDZ domain containing 8)
- RNF43 (ring finger protein 43)
- TSC22D1 (TSC22 domain family member 1)
- HIVEP2 (HIVEP zinc finger 2)
- RRM2 (ribonucleotide reductase regulatory subunit M2)
- ERRFI1 (ERBB receptor feedback inhibitor 1)
- RYR2 (ryanodine receptor 2)
- FAM13A (family with sequence similarity 13 member A)
- ARHGAP26 (Rho GTPase activating protein 26)
- MYO5B (myosin VB)
- PDLIM5 (PDZ and LIM domain 5)
- GOLGB1 (golgin B1)
- RPS7 (ribosomal protein S7)
- PARP4 (poly(ADP-ribose) polymerase family member 4)
- EPB41L2 (erythrocyte membrane protein band 4.1 like 2)
- BHLHE40 (basic helix-loop-helix family member e40)
- HMGB2 (high mobility group box 2)
- KCNK1 (potassium two pore domain channel subfamily K member 1)
- ITGB1 (integrin subunit beta 1)
- PLAUR (plasminogen activator, urokinase receptor)
- DST (dystonin)
- TGFBR2 (transforming growth factor beta receptor 2)
- NCEH1 (neutral cholesterol ester hydrolase 1)
- GOLM1 (golgi membrane protein 1)
- MKI67 (marker of proliferation Ki-67)
- CTBP2 (C-terminal binding protein 2)
- TRIM2 (tripartite motif containing 2)
- EPCAM (epithelial cell adhesion molecule)
- IQGAP1 (IQ motif containing GTPase activating protein 1)
- GPSM2 (G protein signaling modulator 2)
- VDR (vitamin D receptor)
- H1-0 (H1.0 linker histone)
- TMEM45B (transmembrane protein 45B)
- ANLN (anillin, actin binding protein)
- PRELID2 (PRELI domain containing 2)
- SYNE2 (spectrin repeat containing nuclear envelope protein 2)
- TMTC2 (transmembrane O-mannosyltransferase targeting cadherins 2)
- CLCN3 (Cl-/H+ antiporter 3)
- PLS1 (plastin 1)
- HNRNPUL2 (heterogeneous nuclear ribonucleoprotein U like 2)
- TMSB4X (thymosin beta 4 X-linked)
- ATP10B (ATPase phospholipid transporting 10B (putative))
- ABHD17C (abhydrolase domain containing 17C, depalmitoylase)
- TPX2 (TPX2 microtubule nucleation factor)
- YWHAQ (tyrosine 3-monooxygenase/tryptophan 5-monooxygenase activation protein theta)
- TOP2A (DNA topoisomerase II alpha)
- SFTPA2 (surfactant protein A2)

Decreased expression (100):
MUC6, TMSB10, MUC5AC, GAPDH, PHLDA1, HMGA1, MUC17, BIRC6, RPL35A, NALF1, HSPA5, LOC112694756, RBPJ, RPLP1, ZFAND3, ACTN4, TPT1, RPS24, GCC2, CALB1, ACTG1, FTL, LMNA, PTPRK, ANKRD17,
PIGR, ITGB4, SEC31A, VDAC1, ATP1B1, EEF2, IARS1, SRRM2, AGAP1, PTEN, GMDS, GPRC5A, GDF15, GRIN2B, S100P, DLG1, MON2, GREB1L, S100A6, MUC5B, EPS8, FAT1, BCAT1, RPL23, FBXW7,
EIF1, NFIA, PARD3, ESYT2, PERP, EXT1, RPS25, RPLP2, RPS19, MBNL2, BTBD9, CCNI, RPL27A, PABPC1, SLC7A11, COG5, RPL5, LDHA, GOLGA4, NCOR1, RPS6KA5, RAP1B, RPS11, POTEF, MMAB,
MRPS6, PTK2, PKM, NF1, FNDC3A, PDE4D, MDM2, AGR2, GFPT1, WDR45B, MUC2, RPL31, USP34, RPS23, HSPG2, CD55, RPS21, S100A14, RPL28, GPHN, MED13, MSI2, JUP, ARHGAP6, ZCCHC7
